Organism: Homo sapiens
Source: CM4AI KOLF21J CRISPRi Gene Perturbation Atlas, Harmonizome

Up-regulated genes (232):
PLA2G4E ADIPOR2 BHLHA9 LCT LCN1 PNPLA1 TRIM73 TTYH1 CORO6 OR52H1 ALKBH3 ZC3H12D ANAPC16 SERPINB5 MTDH INSL6 ZNF723 PRF1 SPATA46 PCP2 PADI6 TBX10 TXNDC8 POM121 POMC
MILR1 PCDH8 BMP3 POLR2J RREB1 LRRC71 SHCBP1L ABCA4 EXTL1 ITGAD TM2D2 RND3 SLC19A1 NEUROD4 MCOLN2 CPLX4 INHBB LY6G6C DUXB SPATA25 HHAT BMP5 ADAM18 PNMA3 ADH1A
MAPK11 DERL2 DENND1A PSMD8 VSIR TF ITGB3 EDAR HPR CD6 H2BK1 KLHL33 CALHM3 PRR23C B3GALT1 KCNJ15 MAGEB3 LOC124900192 LHFPL7 THTPA C6orf58 SCIMP DEDD GALR2 DNAJB13
ZPLD1 C2CD4B HTR1B CXCR6 OR2AJ1 DOK1 NTSR2 SDS COX4I2 LONRF3 DND1 CXCL2 ADCYAP1 CIBAR1 TTLL8 CEP152 LARP4 TMEM176A HNF1A ITGBL1 TEX19 CPNE4 GP1BB AKR7A3 MT1M
TRIM44 ITGB7 FAM153A GAL3ST3 EBLN1 CD19 CBFB YIPF7 PPP1R14C PTGS1 ADRA1D KY CIMAP1B STPG3 CCDC38 ANKRD65 HOMER2 GPD1 MAMDC4 CD68 DSP GLOD5 NTHL1 MAGEA10 SMYD1
TMEM132D MOBP EHF CAV2 PTPRH OR2B6 EMP1 CPA1 FAM199X PCDHGA2 TMPRSS6 ANP32A OR7D2 SLC26A9 STARD6 HMGN1 GC SPRR1B NXN C19orf38 GFOD1 PRODH ANXA1 CD34 EVI2A
GUCA1B SRGAP1 TRIP12 LIN28A XPNPEP2 MSX1 RNF44 LAMC1 MBNL1 GSTA2 PGAM2 MAGEB1 NAA25 FRMD7 C22orf42 MZB1 DRD5 F8 PAPPA PTPRD OR56A3 ANGPTL8 SLC6A17 RECQL ANGPTL5
KLK4 VSIG10 CD28 NOTCH2NLB UNC45B NEK3 GALNTL5 CIMIP3 SALL4 TDRD3 APOL1 SERPINE3 DNAH11 PDCL3 PITPNA SOAT2 FAM227B CAPN13 TAS2R46 DDX18 PGBDF BTN1A1 PDE6C SOWAHB COL19A1
DTNA RGS4 GLT6D1 LMO4 GOLGA8M ABLIM2 MESP1 ZNF366 SPAM1 DNAL4 GPRC5A TBC1D21 TEX29 PARP4 MANSC1 METTL21C RAMAC SPMIP10 RAD51D RMDN3 PRAP1 TWIST1 NR2F1 XCR1 FAM228A
TMPRSS11F GRAP2 LRRC43 RGR CSNK2A2 NUDT15 SLC46A3

Silenced gene: BROX
